mesalazine-5888
Homo sapiens, Harmonizome dataset CMAP Signatures of Differentially Expressed Genes for Small Molecules

Set type: small molecule perturbation
Association: gene-small molecule associations by differential expression of gene following small molecule perturbation
Measurement: gene expression by microarray

Increased expression (99):
RANGAP1, LPAR6, ZNF484, DHODH, MYO7A, ACAN, GLP1R, ANKRD7, SLC2A8, CISH, PTK7, CACNG4, MUC1, AKR1C2, MAPK8IP1, TESC, CDY1, ERC1, KYNU, MAGEA5P, HECW1, CXCL2, NCKIPSD, SUGP1, MBNL3,
PDZK1, IL11, VWA5A, ZFP36L2, CASP5, LRP6, TNFAIP1, FGF1, DST, SULT2B1, P2RY6, GABRR2, ESRRG, MYF5, KATNB1, FMO4, DZIP1, TPR, POM121L9P, SFTPB, TNK2, TAGLN, CLUHP3, TTF1, YIPF4,
AKAP7, MAPT, NT5M, RIMBP2, JUND, PURA, GRTP1, ARTN, LRRC75B, MAPRE2, PWAR5, RTN2, POU4F1, B4GALT1, CTNS, HYAL3, MYCL, SLC37A1, SIAH1, C8A, ADAM28, CYP3A4, KCNK15, PRR7, MAGEB2,
SLAMF8, KRT83, EGLN3, KCNJ2, SLC44A1, RAD54B, CRP, TLE4, LILRB3, ARFGEF2, TBC1D22A, TTC9, GPR50, DBP, FBXW4P1, KANSL1L, UBXN1, SOX4, HSPB3, CNGB3, CLDN17, GPLD1, ZNF609, ELL

Decreased expression (100):
CRBN KHDRBS2 IRAK4 TAGLN3 CPPED1 ABHD18 C21orf91 H3C8 CORT PACSIN3 ZNF253 CBLIF POLR3D SCN1B C5 RPL13P5 GNAZ MAN2C1 CA5BP1 PRSS22 MYLK AMT NDE1 HERC3 TAF15
DHRS9 TRIM21 KRT31 TTC23 PRR14L SPSB1 WBP2 TXLNG KLHL28 PRAME RCBTB1 GLT8D2 CAPN5 BTF3P11 IFI30 ST6GALNAC2 EFL1 NSMF NRSN2 CARD8 GPR176 APOL6 TWNK CALCOCO1 MUL1
TULP4 CHAC1 PARD6A CPVL HOMER2 PID1 H3C3 TNFSF13 PRKRIP1 BOLA1 STAG3L4 FPGS KIAA0513 LY6E APLP1 PRSS16 SGK2 ZBTB25 H2AC14 C6orf47 ILK SAYSD1 CRADD NAG18 TINF2
DHRS11 TYK2 EFNA3 NPM3 REEP4 DEAF1 REL RGCC CYP26B1 PLEKHO2 SCAI RPL10L ASB13 ZNF37BP RNF19A MRNIP MKLN1 SEMA4D RASSF8 TRAPPC6A CUL9 FBRS TUBA3C GFPT2 CLPB
